Gene list: ZFP36L1
Organism: Homo sapiens
Source: Enrichr library LINCS L1000 CRISPR KO Consensus Sigs
Set type: genes differentially expressed after knockdown, knockout, mutation or overexpression of the named gene
Resource: https://maayanlab.cloud/sigcom-lincs/#/Download

Up-regulated or higher (249):
TCP1, ITIH5, SRPRA, NDRG1, PGRMC2, TMPRSS4, PERP, LIMCH1, TBX2, INSR, LARP1, GABARAPL1, CCNF, PFKFB3, PFKP, VCP, GZMA, PCDH9, ELF1, SCARB2, IL6, COQ10B, TLK2, CD55, BCAS1,
TOX3, DERL1, BHLHE41, DCLRE1C, XPO7, ATP9A, PRMT1, ABHD6, HEBP2, G0S2, PRDX2, CSF1R, APLP1, GNAS, RPP38, IL1R2, CALML3, SYNGR3, HBB, PDE4B, CYC1, BBIP1, NPTX2, MYRF, POPDC3,
PTGES, CXCL10, CXCL9, KLK6, PPP2R2B, HNRNPA3, MYH11, CD163, HEY1, TGFA, ENTPD4, CXCL8, S100A7, CEACAM6, ENC1, GDF15, APOO, IL1B, SNCA, HACD3, PPM1H, TUBA4A, GZMB, S100A12, CEMIP,
KCNJ2, TCIM, JUNB, PCSK1, TRIM36, SEMA3F, S100A9, FCGR3B, C5AR1, FOXC1, PCBP4, CXCL11, FOXF1, DNAJC6, CYTIP, MAL, IFRD2, CTSS, ISG20, GPI, VBP1, NR4A2, FTH1, EIF2AK3, HBEGF,
ST18, WIPF1, CASP10, ATP6AP1, STK39, GREM1, TPD52, SLC4A1, SRGN, DKK3, RNF6, CSGALNACT1, FA2H, S100P, TGFB1, CHMP5, KCNJ15, CD69, HSPA13, PTPRK, CCL4, ROBO1, GAD1, COX17, MMP12,
HMOX1, ME1, IL16, GDI1, SECISBP2L, PIGP, MFSD6, SLC39A8, GSTP1, ABCC1, PUF60, HLA-DQA1, ERO1A, CHD7, SPRR3, S100A8, ALDOA, PGK1, CDCP1, ARNT2, HLA-DRA, ANO10, SLC2A1, QPCT, ZMYND8,
LEPROTL1, AKAP8, ATP10B, AQP3, COBLL1, CHST11, SPINK1, ATF3, HBD, PDE8A, ZEB2, TBC1D31, MBNL2, ADM, CTSC, PDHX, TMX2, HIGD1A, GPX2, DHRS3, MBOAT7, MOXD1, ABCC4, COL11A1, LYPD1,
CD74, COX7B, BDNF, HOXD1, CEACAM5, PLEKHB1, ATP6V0B, BTG3, JUP, C1QB, TSPAN8, SIK1, TPM4, MLLT11, SLC31A2, SLC4A4, ABCA2, TBCA, LAMP3, IER3, RAPGEF2, SLAMF8, C1QA, STC1, FPR1,
MRPL18, PLS1, PDE4D, SLBP, SLAMF7, COX7A2, RNF114, WNT5A, CYB5R2, NDUFAF3, TESK1, ADAMDEC1, COX5A, CLEC2B, HLA-DRB1, SST, GAPDH, SLC7A1, SAT1, TM9SF3, AKR1C2, LRP12, LYZ, FZD6, PIN1,
OLR1, CCL8, SARAF, PIP5K1B, UCHL1, CLCN3, GNE, YRDC, CEACAM7, MMP3, STXBP1, NDNF, UBE2S, ACKR3, OSBPL2, JMJD6, CA2, BAG3, PI3, LCN2, RGS1, PPFIBP2, ACP5, ALOX5

Down-regulated or lower (241):
ABAT, ACTN1, ADCY1, ADK, ADRB2, AEBP1, AFP, AGT, AHNAK, AHNAK2, AHSG, AKAP7, ALB, ALDH3A2, ALDH6A1, ALDH9A1, ALDOB, AMBP, AMT, ANKRD36, ANO1, ANPEP, ANXA6, APOA1, APOA2,
APOB, APOBEC3B, APOC3, APOD, AR, ARHGAP29, ARMCX1, ARMCX2, ARMCX6, ASPN, ATXN1, ATXN3, BBOX1, BCHE, BDH2, BEX1, C2CD5, C6, CALD1, CAMKK2, CAPN6, CAV1, CBS, CCN1, CD9,
CDH1, CEP83, CHRDL1, CILP, CLU, CNN3, COG2, COLEC12, CP, CPA3, CPM, CPVL, CRELD2, CRIP1, CST3, CTBP2, CYBRD1, DCLK1, DDAH1, DEPTOR, DLK1, DNMT3A, DNMT3B, DPYSL2, ECI2,
ECM2, ELOVL2, EMP3, ENPP1, ERBB2, ERG28, ESR1, EYA2, FABP4, FCGRT, FOXN3, FST, FXYD1, GABBR1, GABRP, GAL, GATA2, GATM, GC, GJA1, GLIPR1, GPR88, GREB1, GSDME, GSTA1,
GSTM3, HAL, HEATR1, HEBP1, HMGA2, HP, HPGD, HTRA1, IFI16, IFI6, IFITM2, IGF2BP3, IGFBP2, IGFBP4, IL17RB, ITPK1, KCNN2, KRT19, L1TD1, LDB2, LIN28A, LMNA, LRRC15, LRRC17, LTF,
MAFB, MAOB, MARCKSL1, MATN2, MEIS1, MFAP2, MGP, MLPH, MOK, MSX1, MYBL1, MYBPC1, NANOG, NAP1L3, NETO2, NID2, NME7, NOTCH2, NPC2, NPDC1, NPY1R, NR2C1, NT5E, NUDT11, NUP85,
OGN, OLFML2A, OPN3, PAPSS1, PBX1, PDGFC, PDGFRL, PDZK1, PEG10, PEG3, PHC1, PLAC8, PLCB3, PLK2, PNMA2, PODXL, POLG2, PRUNE2, PTEN, PTX3, PXDN, PXMP2, PYCARD, RAMP1, RAP1GDS1,
RAP2B, REL, RELB, RFTN1, RGS10, RIDA, ROR1, RORA, RPA2, RPS4Y1, SCCPDH, SCG5, SCGB1D2, SCGB2A1, SCGB2A2, SELENOP, SERPINA1, SERPINA5, SERPIND1, SERPINE2, SERPINF1, SFRP1, SFRP4, SIRT3, SKP2,
SLC24A3, SLC26A2, SMAD3, SNCAIP, SORD, SPATA20, SPON2, SPOP, SPRED2, SRPX, STEAP1, SULT2A1, TAGLN, TAX1BP3, TBL1X, TCF4, TCF7L1, TFAM, TFF1, THY1, TMEM131L, TMEM14A, TMEM158, TMT1A, TNNT1,
TOM1L1, TP53I3, TPSAB1, TPSB2, TRIP6, TSEN2, TSPAN12, TST, TUBA1A, UBR7, VTCN1, ZBTB35, ZFP36L1, ZFP36L2, ZNF22, ZSCAN18
